# GSE240747 0 V 1 SORAFENIB HUMAN

Organism: Homo sapiens
Source: Enrichr library RummaGEO DrugPerturbations 2025
Set type: genes differentially expressed after treatment with a drug or compound
Resource: https://rummageo.com/

Up-regulated or higher (9):
- AMT (aminomethyltransferase)
- DRD4 (dopamine receptor D4)
- FGF11 (fibroblast growth factor 11)
- MRPL52 (mitochondrial ribosomal protein L52)
- SCN5A (sodium voltage-gated channel alpha subunit 5)
- SPARC (secreted protein acidic and cysteine rich)
- TEX22 (testis expressed 22)
- TMEM151A (transmembrane protein 151A)
- WNT10B (Wnt family member 10B)

Down-regulated or lower (14):
CLEC18A, DOCK2, FMOD, FOXD4L1, GAB3, HS3ST1, IRS4, KLRC4, LYVE1, MAP9, NPIPA2, OR10J1, SIGLEC6, SMIM29

Study: GSE240747
